Gene set: BRD-K97399794_-666_A375_6.0_h_10.0_um
Species: Homo sapiens
Database: Harmonizome dataset LINCS L1000 CMAP Signatures of Differentially Expressed Genes for Small Molecules
Set type: small molecule perturbation
Association: gene-small molecule associations by differential expression of gene following small molecule perturbation
Measurement: gene expression by L1000 assay

Increased expression (66):
1060P11.3 ACKR3 ADIRF AMOTL2 ASNS ATF4 BASP1 BCL6 BHLHE41 BNIP3 BNIP3L CD36 CDKN1A CEBPG CHAC1 CHIC2 CLIC4 CXADR DDB2 DDIT3 DDIT4 DUSP4 ENO2 ENPP4 EPHX1
ESR1 EYA2 FTH1 GADD45A GPM6B H2BC5 HMOX1 HSPA13 IDO1 LARP6 LOC100505650 MAFF MFAP5 MMP12 MTHFD2 NDRG1 NUAK1 P4HA1 PDE4DIP PHGDH PTP4A1 PTP4A2 RBM8A SEL1L3 SESN1
SHMT2 SLC16A3 SLC7A11 SPON1 STAT1 STC1 STC2 TDP2 TMEM176B TP53 TRIM22 TXNRD1 UBE3B UCHL1 UFM1 WARS1

Decreased expression (34):
- ASPM (assembly factor for spindle microtubules)
- CEACAM6 (CEA cell adhesion molecule 6)
- CKAP4 (cytoskeleton associated protein 4)
- CKS2 (CDC28 protein kinase regulatory subunit 2)
- CLPX (caseinolytic mitochondrial matrix peptidase chaperone subunit X)
- CTSH (cathepsin H)
- DHRS2 (dehydrogenase/reductase 2)
- DLGAP5 (DLG associated protein 5)
- FAR2 (fatty acyl-CoA reductase 2)
- GALE (UDP-galactose-4-epimerase)
- GALNT2 (polypeptide N-acetylgalactosaminyltransferase 2)
- GNAS (GNAS complex locus)
- GPRC5A (G protein-coupled receptor class C group 5 member A)
- GPSM2 (G protein signaling modulator 2)
- HMGCS1 (3-hydroxy-3-methylglutaryl-CoA synthase 1)
- IDH2 (isocitrate dehydrogenase (NADP(+)) 2)
- KIF14 (kinesin family member 14)
- KIF23 (kinesin family member 23)
- LCN2 (lipocalin 2)
- MAGEA12 (MAGE family member A12)
- MAGEA3 (MAGE family member A3)
- MAGEA6 (MAGE family member A6)
- MSH6 (mutS homolog 6)
- NETO2 (neuropilin and tolloid like 2)
- NME4 (NME/NM23 nucleoside diphosphate kinase 4)
- POLE2 (DNA polymerase epsilon 2, accessory subunit)
- S100A7 (S100 calcium binding protein A7)
- SOX11 (SRY-box transcription factor 11)
- TCF4 (transcription factor 4)
- TCN1 (transcobalamin 1)
- TEX10 (testis expressed 10)
- TMEM131L (transmembrane 131 like)
- TTK (TTK protein kinase)
- UBE3C (ubiquitin protein ligase E3C)
